Gene list: 9hr isoniazid
Species: Rattus norvegicus
Database: Enrichr library TG GATES 2020
Set type: genes differentially expressed in rat or human cells and tissues after a compound
Resource: https://toxico.nibiohn.go.jp/english/

Genes (472):
Cnot6l, Slc35e3, Pelo, Adarb1, Rcan2, Nectin2, Ifi35, Ikzf5, Mbtd1, Lix1l, Homer2, Ppargc1a, Ephx1, LOC100912167, Kyat1, Axin2, Arsa, C11h21orf91, Usp1, Gadd45a, Spsb4, Mcm10, Lyrm1, Carhsp1, Hnrnpu,
Marcks, Got1, Slc25a15, Igll2, Epha2, Lgals1, Chpt1, P2ry2, Ddx60, Cav2, Sfxn5, Mitd1, Nudt13, Gch1, Trmt6, Cdkn1a, Mest, Cryl1, Slc46a3, Eif4e3, Arpc1b, Etfrf1, Pdzph1, Eeig2, Nostrin,
Ppm1a, Slc25a23, LOC120102855, Mx2, Cgnl1, Purg, Fn3k, Ccl6, Mcpt1, Rnf141, Sorl1, Mmachc, Itgb5, Gprc5c, Cstpp1, Ankrd44, Atad3a, Emc9, Ppp3cb, Scarb1, Topbp1, Acsl3, Atxn7l1, Rtn4rl1, Dpy19l3,
Nsd3, Onecut2, Ifi44, Tyw1, Lcp1, Tstd3, LOC500013, Ppcs, Aco2, Ddah1, Pdlim1, Prox1, Ctdspl, Cyp1a2, Pptc7, MCHM2, Edc3, Kcnh1, Retreg1, Lurap1l, Slc13a5, Nifk, Eif2b3, Cmtm6, Pitpnm1,
Pcbp4, Capg, Pdhb, Fmo2, Lgals3bp, C7h19orf25, Dhdds, Cd5l, Taf11l1, Cpa3, Ca8, Sgcb, LOC134484068, Mab21l3, LOC102547700, Xk, Nnmt, Fdft1, Coro1a, Akr7a3, Mfsd2a, Axl, Ctps1, Uba7, Fcer1g,
Prpf4b, Casp1, Iqgap1, Flot1, Nr1i2, Lrrfip1, Tnfaip3, Slc17a3, Slc25a29, Ier2, LOC100912622, St8sia1, Pfkm, Rhbdl3, Ap3s1, Micu2, Tnrc6b, Klf4, Ctr9, Fgl2, Slfn3, Tnfaip8l1, Ms4a6a, Ap1s2, Nutf2,
Abhd15, Gtf3c4, Cux2, Emp1, Nrep, P2rx7, Siral2, Tspyl4, Deptor, Akr1b1, Zc3h8, Ppp2ca, Cidec, Gsta3, Plekhf1, Bbox1, Rrs1-ps9, Anpep, Lgals8, Tmcc2, Apol7a, Cd53, LOC102553917, Slc10a2, Ddx17,
Spin2b, LOC102546572, Atp1b1, Cotl1, Abcg8, Rufy3, Pla2g4a, Irf1, Smco4, S100a6, Cdc50b, Uqcc6, Ahctf1, Zfp385a, Med4, Dipk2a, Eif2ak3, Ptgis, Fbxo33, Wfdc3, Icam2, Cyp1a1, Rnf170, Pabpc1l2a, Myo1b,
Fam117a, Timm17a, Coq8a, Wipf1, Sh3bgrl3, Hck, Sbk1, Cyba, Slc6a9, Spsb1, Mgat4b, Nhlrc2, Lmnb1, Cd38, Aif1, Gpcpd1, TRIM34B, Ghitm, Loxl2, Golph3l, Il1r1, Fcgr3a, Nherf1, Glt1d1, Sdr39u1,
Heca, Pla2g12a, Lyst, Ly6e, Cnpy4, Mbnl3, Gbp7, Hlcs, Arhgap26, Fzd4, Dcaf7, Fibin, Tef, Ccny, Slc41a3, Ddx6, Ppm1k, Abcc2, Acat2, Sync, Parp14, Tsc1, Aldh1a1, Slfn2, Hbegf,
Harbi1, Ctsl, Foxa1, Dact2, Ppm1h, Znrf2, Creld2, Gclm, Gstt2, Zfp612, Hacd3, Fnip2, Sqstm1, Cnn3, Ifitm1, Ly86, Anxa3, Phtf1, Zbtb1, Trim36, Rac2, Bmp2k, Zfp788, Tifab, Fcgr1a,
Gbp2, Itgal, Trib1, E2f2, Plekhb1, Slc15a3, Dipk1c, Gsto2, Prkra, Rbp7, Slco1a4, Tbrg4, Xbp1, Hsd17b7, Grem2, Dixdc1, Il6st, Prelid2, Abhd5, Cxxc1, Lgr4, Ackr4, Adh7, Fcna, LOC100910973,
Edem1, Pycard, Pold3, Cks2, Pstk, Atoh8, Nmnat3, Glyat, Shc4, Mknk1, Phtf2, ZNF436, Gsr, Slc7a2, Ugdh, Msn, Gclc, Plcxd2, Slc17a2, Snrnp48, Lrp3, Alad, Zbtb20, Sesn2, Klhl24,
Tcf19, Adcy10, Nfat5, Dpysl2, Rbm33, Acyp1, Shank2, LOC100911534, Prxl2c, Irf7, Clec4a3, Sidt1, Slc16a6, Tomm20, Helz2, Acvr1, Cd63, Lsr, Lbp, Plxnb2, Asl, Agrn, Adar, Mtmr7, Tcf7l2,
Inhbe, Trub1, Tmcc3, Prr5, Nampt, Cgref1, Adgre1, Lmf1, Cimap1b, Sh3gl3, Sass6, Stard4, Wasf1, Ifit3, Pvr, Mpzl2, Sds, Slc22a23, Papola, Ints7, Bmerb1, Ccdc93, Igtp, Tcea3, Dennd2d,
Abca3, Cd83, Agxt, Nr0b2, Sh3bp5, Entpd5, Ube2l6, Fam149a, Asph, Irgm2, Ca2, Hdgf, Ptgs1, Ptprj, Gngt2, Mcm3, Ypel3, Prkcb, Apela, Actn1, LOC100366216, Glcci1, Tnfrsf21, Ago1, Khdrbs3,
Pcnx4, G0s2, Slco1a6, Ift25, Jchain, Pdzrn3, Tbc1d14, Lzic, Ddx19b, Ndst1, Gpt2, Ptprc, Fads2, Irf2, Rnf213, Pamr1, Crip2, Nat8f4, Ptprs, Odf2l, Ccdc117, Cdpf1, Napsa, ZFP750, Hykk,
Kmt5a, Csad, Pak1ip1, Rnf138, Flii, Gpr146, Chac2, Slc22a8, Tyrobp, Ddb2, Mx1, Adh4, Dcaf6, Pde4b, Pspc1, Cyp8b1, Psmb9, Rarres1, Atp11a, Atad2, Cklf, Crip1, Sft2d2, Ttc3, Stim2,
Mturn, IRGM1, Bcl6b, Timm8a1, Sgpl1, Ccnd1, Lrat, Homer1, Jpt2, Large1, Btbd10, Slfn5, Plvap, Cdk2, Aff1, Dao, Sult1c2a, Gls, Dus4l, Mapkapk2, Mmp14, Mex3b
